Gene set: CPC006 A549 24H-sirolimus-10.0
Species: Homo sapiens
Database: Enrichr library LINCS L1000 Chem Pert
Set type: genes differentially expressed after treatment with a drug or compound
Resource: https://clue.io/

Up-regulated or higher (71):
- RRN3 (RNA polymerase I transcription factor RRN3)
- BCL6 (BCL6 transcription repressor)
- ABI2 (abl interactor 2)
- DPM2 (dolichyl-phosphate mannosyltransferase subunit 2, regulatory)
- NCOA3 (nuclear receptor coactivator 3)
- GNAT1 (G protein subunit alpha transducin 1)
- ZNF93 (zinc finger protein 93)
- PLS1 (plastin 1)
- GUCY1B1 (guanylate cyclase 1 soluble subunit beta 1)
- CALU (calumenin)
- RASGRF1 (Ras protein specific guanine nucleotide releasing factor 1)
- SKIC2 (SKI2 subunit of superkiller complex)
- TAF1A (TATA-box binding protein associated factor, RNA polymerase I subunit A)
- GUCY1B2 (guanylate cyclase 1 soluble subunit beta 2 (pseudogene))
- ASCL3 (achaete-scute family bHLH transcription factor 3)
- ATP6V0E1 (ATPase H+ transporting V0 subunit e1)
- STK10 (serine/threonine kinase 10)
- PCM1 (pericentriolar material 1)
- NOL3 (nucleolar protein 3)
- ATP5PO (ATP synthase peripheral stalk subunit OSCP)
- ATP2B3 (ATPase plasma membrane Ca2+ transporting 3)
- ZYX (zyxin)
- NOX1 (NADPH oxidase 1)
- BTBD2 (BTB domain containing 2)
- FRZB (frizzled related protein)
- ID2 (inhibitor of DNA binding 2)
- GGCX (gamma-glutamyl carboxylase)
- PATJ (PATJ crumbs cell polarity complex component)
- CRTC1 (CREB regulated transcription coactivator 1)
- COPZ2 (coat protein complex I subunit zeta 2)
- ABCB6 (ATP binding cassette subfamily B member 6 (LAN blood group))
- ARFIP1 (ARF interacting protein 1)
- TIPARP (TCDD inducible poly(ADP-ribose) polymerase)
- CACNG5 (calcium voltage-gated channel auxiliary subunit gamma 5)
- LINC01565 (long independently transcribed non-coding RNA 1565)
- GLP2R (glucagon like peptide 2 receptor)
- FLT1 (fms related receptor tyrosine kinase 1)
- AAMDC (adipogenesis associated Mth938 domain containing)
- PTPN21 (protein tyrosine phosphatase non-receptor type 21)
- USP14 (ubiquitin specific peptidase 14)
- ATP2B1 (ATPase plasma membrane Ca2+ transporting 1)
- IGF2BP2 (insulin like growth factor 2 mRNA binding protein 2)
- ACAA2 (acetyl-CoA acyltransferase 2)
- TRIM13 (tripartite motif containing 13)
- AGPAT2 (1-acylglycerol-3-phosphate O-acyltransferase 2)
- TCTA (T cell leukemia translocation altered)
- PTGES (prostaglandin E synthase)
- PPP1CC (protein phosphatase 1 catalytic subunit gamma)
- BTF3P11 (basic transcription factor 3 pseudogene 11)
- CASP6 (caspase 6)
- IKZF4 (IKAROS family zinc finger 4)
- ZWINT (ZW10 interacting kinetochore protein)
- ARHGEF17 (Rho guanine nucleotide exchange factor 17)
- ZZEF1 (zinc finger ZZ-type and EF-hand domain containing 1)
- LGI1 (leucine rich glioma inactivated 1)
- TRAPPC3 (trafficking protein particle complex subunit 3)
- RAD50 (RAD50 double strand break repair protein)
- FOSL1 (FOS like 1, AP-1 transcription factor subunit)
- H2BC8 (H2B clustered histone 8)
- CCDC144A (coiled-coil domain containing 144A)
- COLGALT2 (collagen beta(1-O)galactosyltransferase 2)
- CAPN10 (calpain 10)
- ZRSR2 (zinc finger CCCH-type, RNA binding motif and serine/arginine rich 2)
- NPHP4 (nephrocystin 4)
- SLC5A6 (solute carrier family 5 member 6)
- ANKRD26 (ankyrin repeat domain 26)
- ITGAE (integrin subunit alpha E)
- FFAR2 (free fatty acid receptor 2)
- FOXF1 (forkhead box F1)
- CACNG4 (calcium voltage-gated channel auxiliary subunit gamma 4)
- DNMT3L (DNA methyltransferase 3 like)

Down-regulated or lower (64):
- AAK1 (AP2 associated kinase 1)
- ACTB (actin beta)
- AKT1 (AKT serine/threonine kinase 1)
- AMD1 (adenosylmethionine decarboxylase 1)
- ANKRD36BP2 (ankyrin repeat domain 36B pseudogene 2)
- APAF1 (apoptotic peptidase activating factor 1)
- APOOL (apolipoprotein O like)
- ARL1 (ARF like GTPase 1)
- ASPH (aspartate beta-hydroxylase)
- ASS1 (argininosuccinate synthase 1)
- ATXN7L1 (ataxin 7 like 1)
- BAD (BCL2 associated agonist of cell death)
- BCAT1 (branched chain amino acid transaminase 1)
- BZW1 (basic leucine zipper and W2 domains 1)
- CADM4 (cell adhesion molecule 4)
- CASKIN2 (CASK interacting protein 2)
- CASP10 (caspase 10)
- CD7 (CD7 molecule)
- CD86 (CD86 molecule)
- CDC16 (cell division cycle 16)
- CDKN2D (cyclin dependent kinase inhibitor 2D)
- CES3 (carboxylesterase 3)
- CIAO3 (cytosolic iron-sulfur assembly component 3)
- COPS7B (COP9 signalosome subunit 7B)
- COPS8 (COP9 signalosome subunit 8)
- DBN1 (drebrin 1)
- DDX5 (DEAD-box helicase 5)
- DEGS1 (delta 4-desaturase, sphingolipid 1)
- DNAJC1 (DnaJ heat shock protein family (Hsp40) member C1)
- DNTTIP2 (deoxynucleotidyltransferase terminal interacting protein 2)
- DUSP3 (dual specificity phosphatase 3)
- EED (embryonic ectoderm development)
- EFCAB11 (EF-hand calcium binding domain 11)
- EIF1AX (eukaryotic translation initiation factor 1A X-linked)
- ENOPH1 (enolase-phosphatase 1)
- EPAS1 (endothelial PAS domain protein 1)
- FAM184A (family with sequence similarity 184 member A)
- GFI1B (growth factor independent 1B transcriptional repressor)
- GINS3 (GINS complex subunit 3)
- GRK3 (G protein-coupled receptor kinase 3)
- GUCY1A2 (guanylate cyclase 1 soluble subunit alpha 2)
- H3C11 (H3 clustered histone 11)
- HHLA1 (HHLA1 neighbor of OC90)
- IL6ST (interleukin 6 cytokine family signal transducer)
- JMJD6 (jumonji domain containing 6, arginine demethylase and lysine hydroxylase)
- LAGE3 (L antigen family member 3)
- LDAH (lipid droplet associated hydrolase)
- LLPH (LLP homolog, long-term synaptic facilitation factor)
- LSM14A (LSM14A mRNA processing body assembly factor)
- MYL9 (myosin light chain 9)
- NFIB (nuclear factor I B)
- NOS3 (nitric oxide synthase 3)
- NR2E3 (nuclear receptor subfamily 2 group E member 3)
- OPLAH (5-oxoprolinase, ATP-hydrolysing)
- OTUB1 (OTU deubiquitinase, ubiquitin aldehyde binding 1)
- PLEKHH3 (pleckstrin homology, MyTH4 and FERM domain containing H3)
- PTPRC (protein tyrosine phosphatase receptor type C)
- SATB1 (SATB homeobox 1)
- SLC4A5 (solute carrier family 4 member 5)
- SMC4 (structural maintenance of chromosomes 4)
- STAT5B (signal transducer and activator of transcription 5B)
- TIMM17B (translocase of inner mitochondrial membrane 17B)
- WWC2 (WW and C2 domain containing 2)
- XBP1 (X-box binding protein 1)
